Set: THY1
Organism: Homo sapiens
Source: Harmonizome dataset CM4AI KOLF21J CRISPRi Gene Perturbation Atlas
Set type: gene perturbation
Association: gene-gene perturbation associations by differential expression of gene A following perturbation of gene B
Measurement: gene expression by RNA-seq
Thy-1 cell surface antigen.  (NCBI Entrez Gene Database, 7070)

Increased expression (222):
GABRR3, VXN, CPLANE2, TTC36, ITGA10, FAM153A, GSTT2B, PTPRH, SLFN12L, HAS1, TBX10, ZAN, INSM1, ARHGAP36, EZHIP, LMX1A, MST1R, CCDC83, PLA2G4D, NFAM1, SHCBP1L, PAX2, GPR21, PCDHB6, ASPA,
SLC30A2, PCDHGA11, CCSER1, SIGLEC5, TUBB1, ASB12, MYOM3, PECAM1, ABRA, KRTAP13-4, TPH1, RNASEL, DDX53, EPHB3, SPAG6, GAD2, PRDM8, ITIH2, FAM181A, HLA-DRB5, LRRC61, OR5V1, CLEC5A, OTUD6A, UNC45B,
PITX3, DNASE1L2, PAPOLB, ADRB3, NEURL3, PLCZ1, ST6GALNAC1, SULT1B1, SELP, MYOCOS, SEPTIN12, CTXND1, CFAP97D2, THSD8, C3orf85, SSU72L3, SPATA31H1, DRC11L, LOC107986837, TREX2, TMEM40, DOK2, CYP2E1, PPBP, CD1C,
OR4F17, CARD16, SLC6A4, HLX, TINF2, MAGEB3, ERVFRD-1, TSGA10IP, AWAT2, GDF10, FAP, TCF23, LRRC71, GATA4, LOC124906892, OR56A4, CPA4, RORC, CYS1, IL12A, SRD5A2, ACSM5, GOLGA8J, C9orf57, ODF4,
SUN5, FAM25C, CARD9, TECRL, AKNAD1, GNG8, SERINC4, CSTA, KLHL6, RETNLB, LRCOL1, CABP7, NGB, NANOGNB, GLOD5, STAB1, CYP2A6, KLHL41, PRM1, WFDC9, LMOD3, DAND5, ALOXE3, A1CF, TGM6,
CTRB1, XCR1, RGS8, TCAP, NLRP13, ORM1, MS4A12, IRX4, PLA2G2C, FKBP1C, DBH, SYT8, HTR4, RGS11, LY6G5C, SIAH3, ZCCHC12, DYNLT1, GSTA2, LYZ, FUT3, NCR3, PTCRA, IL40, IL10RA,
P2RX6, TRIM69, ZMYND8, GTPBP6, BCL7C, MAOA, CDH4, CNBD1, PRDX4, ZBED3, ARHGAP33, PTPN3, WDR88, IFIT1B, KCNB1, RRP12, CYGB, VPS33B, RPH3AL, PRKCE, GTF2E1, TLN1, DGKE, ARL8B, CFAP65,
CAT, NID1, UTP15, PPP2R5C, USP20, PPP2R2B, WDHD1, L3MBTL3, CA5B, EP400, TPK1, NXPH2, FIBCD1, SLIT3, CIITA, LITAF, NAPSA, PLEKHG4B, ACTB, TSPAN5, GALNT10, PLSCR4, PIGC, ATP5F1A, ZNF695,
IRF8, ZBED1, FAM171B, GNB1L, USP6, POLR2H, TNFAIP2, PMM1, WNK4, PRSS53, OLIG1, CPED1, EGR1, C11orf96, WNT3A, FRMD3, TCP1, ZBTB32, OR3A2, ZDHHC13, SEPTIN9, FLNA

Decreased expression (97):
- C11orf91 (chromosome 11 open reading frame 91)
- PIK3C2G (phosphatidylinositol-4-phosphate 3-kinase catalytic subunit type 2 gamma)
- APLN (apelin)
- ADRA1A (adrenoceptor alpha 1A)
- SLA2 (Src like adaptor 2)
- KCNS1 (potassium voltage-gated channel modifier subfamily S member 1)
- ZDHHC11B (zDHHC palmitoyltransferase 11B (putative))
- LRRC4C (leucine rich repeat containing 4C)
- IDNK (IDNK gluconokinase)
- SULT2B1 (sulfotransferase family 2B member 1)
- CD38 (CD38 molecule)
- CD8A (CD8 subunit alpha)
- SNTN (sentan, cilia apical structure protein)
- CLCNKA (chloride voltage-gated channel Ka)
- MMP12 (matrix metallopeptidase 12)
- NMUR1 (neuromedin U receptor 1)
- CD248 (CD248 molecule)
- HLF (HLF transcription factor, PAR bZIP family member)
- CFP (complement factor properdin)
- PFN4 (profilin family member 4)
- CELA3B (chymotrypsin like elastase 3B)
- GJC2 (gap junction protein gamma 2)
- CTXN2 (cortexin 2)
- VASN (vasorin)
- CYP2B6 (cytochrome P450 family 2 subfamily B member 6)
- CCDC74B (coiled-coil domain containing 74B)
- ADRA2B (adrenoceptor alpha 2B)
- THY1 (Thy-1 cell surface antigen)
- MAN1A2 (mannosidase alpha class 1A member 2)
- NF2 (NF2, moesin-ezrin-radixin like (MERLIN) tumor suppressor)
- INA (internexin neuronal intermediate filament protein alpha)
- NOD1 (nucleotide binding oligomerization domain containing 1)
- DYNC2I1 (dynein 2 intermediate chain 1)
- RNF217 (ring finger protein 217)
- ZFPL1 (zinc finger protein like 1)
- IGSF1 (immunoglobulin superfamily member 1)
- HSPBP1 (HSPA (Hsp70) binding protein 1)
- VSTM2B (V-set and transmembrane domain containing 2B)
- N4BP3 (NEDD4 binding protein 3)
- UBE2V2 (ubiquitin conjugating enzyme E2 V2)
- ITGA4 (integrin subunit alpha 4)
- CPAMD8 (C3 and PZP like alpha-2-macroglobulin domain containing 8)
- TRMT6 (tRNA methyltransferase 6 non-catalytic subunit)
- YIPF5 (Yip1 domain family member 5)
- SLC9A6 (solute carrier family 9 member A6)
- SULT1A1 (sulfotransferase family 1A member 1)
- ANKRD65 (ankyrin repeat domain 65)
- NEU3 (neuraminidase 3)
- SLC13A5 (solute carrier family 13 member 5)
- SLC9D1 (solute carrier family 9 member D1)
- ATL1 (atlastin GTPase 1)
- RPSA2 (ribosomal protein SA 2)
- H2BC10 (H2B clustered histone 10)
- SCIMP (SLP adaptor and CSK interacting membrane protein)
- RNF214 (ring finger protein 214)
- CTTN (cortactin)
- APP-DT (APP divergent transcript)
- WBP4 (WW domain binding protein 4)
- REXO5 (RNA exonuclease 5)
- SPON1 (spondin 1)
- UBA3 (ubiquitin like modifier activating enzyme 3)
- CFAP126 (cilia and flagella associated protein 126)
- PEX6 (peroxisomal biogenesis factor 6)
- TSPEAR (thrombospondin type laminin G domain and EAR repeats)
- EDNRB (endothelin receptor type B)
- PRRC1 (proline rich coiled-coil 1)
- MICAL3 (microtubule associated monooxygenase, calponin and LIM domain containing 3)
- SNIP1 (Smad nuclear interacting protein 1)
- UNG (uracil DNA glycosylase)
- PCDHB16 (protocadherin beta 16)
- PRB3 (proline rich protein BstNI subfamily 3)
- SPACDR (sperm acrosome developmental regulator)
- CAPN11 (calpain 11)
- GRHL3 (grainyhead like transcription factor 3)
- ITGB1BP2 (integrin subunit beta 1 binding protein 2)
- DNAH1 (dynein axonemal heavy chain 1)
- CD101 (CD101 molecule)
- ICAM5 (intercellular adhesion molecule 5)
- ITIH4 (inter-alpha-trypsin inhibitor heavy chain 4)
- HSPA1B (heat shock protein family A (Hsp70) member 1B)
- SARM1 (sterile alpha and TIR motif containing 1)
- PLAC1 (placenta associated 1)
- DGKB (diacylglycerol kinase beta)
- RMND5B (required for meiotic nuclear division 5 homolog B)
- SLCO4C1 (solute carrier organic anion transporter family member 4C1)
- NAGS (N-acetylglutamate synthase)
- HNRNPA2B1 (heterogeneous nuclear ribonucleoprotein A2/B1)
- ADD3 (adducin 3)
- DPP4 (dipeptidyl peptidase 4)
- HPS6 (HPS6 biogenesis of lysosomal organelles complex 2 subunit 3)
- TMEM214 (transmembrane protein 214)
- ABHD12 (abhydrolase domain containing 12, lysophospholipase)
- RNF139 (ring finger protein 139)
- PLA2G6 (phospholipase A2 group VI)
- FBN2 (fibrillin 2)
- MEGF8 (multiple EGF like domains 8)
- NDUFB6 (NADH:ubiquinone oxidoreductase subunit B6)
